# PLK2 knockdown 96h HA1E

Organism: Homo sapiens
Source: Enrichr library L1000 Kinase and GPCR Perturbations
Set type: genes differentially expressed after knockdown, knockout, mutation or overexpression of the named gene
Resource: https://clue.io/

Up-regulated or higher (300):
ACSL6, ADAMTSL4, ADCK2, ADM2, AGAP2, AGFG2, AMELY, APBA1, APOC4, AQR, ARHGAP28, ASH1L, ASIC4, ATF7, ATOH1, BAZ1B, BLK, BMP6, BOK, BRD7P3, BRF1, BRSK2, BTN2A3P, C22orf46P, CABP5,
CACNA1B, CACNA1G, CACNA1H, CACNA1I, CADM4, CCDC40, CCDC82, CDH15, CDK13, CDK2, CEACAM21, CEP192, CES1P1, CFAP410, CHRNA4, CHRNB2, CHRNE, CHST8, CIB2, CLCN1, CNNM1, CNTLN, CPLANE2, CPVL, CRYAA,
CRYBG2, CRYGB, CSNK1E, DAB1, DCLK2, DIAPH3, DLX6, DOC2B, DPF3, DRD3, DRD4, DTX3, ECE2, EEF2KMT, EMX1, EPCIP, EPHA3, EPM2A, ERBB3, ERP44, ETV2, EXOC6B, EXTL3, FAAP24, FAM110D,
FAM174B, FAM182B, FANCC, FBXO22, FGF22, FGF23, FMNL1, FOXN1, FOXO4, FOXP3, FSTL4, GABRR2, GART, GHR, GJB3, GJB5, GJC2, GPATCH4, GPR157, GPR31, GRID2, GRIN2C, GRM4, GSTCD, GUCY1A2,
H6PD, HAND2, HDGFL3, HEYL, HIGD1B, HMX1, HOXA6, HOXA7, HOXB1, HOXD13, HOXD9, HTR1A, HTR4, IKZF4, IL1A, IL22, IL23A, INPP5B, INTS14, INTS7, IRS4, IZUMO4, JAK3, KANSL3, KATNIP,
KCNC2, KCNH4, KLHL29, KMT2D, KRT19P2, KRT35, KRTAP5-9, KSR1, LAMA1, LARGE1, LFNG, LHB, LHX5, LOC100129648, LOC100131532, LOC100506571, LOC339290, LOC399904, LSAMP, MAP1A, MAPK11, MAPK4, MAST2, MAU2, MC1R,
MCF2, MMACHC, MMP17, MMP19, MMP26, MOGAT2, MPIG6B, MSH6, MTNR1B, MTOR, MUTYH, MYH13, MYL7, MYO7B, NCAPH2, NCOR2, NDOR1, NEMP1, NENF, NEU2, NEUROD4, NEUROG3, NFATC4, NFKBIL1, NIPBL,
NPFFR1, NPHS1, NPR2, NR5A1, NRF1, NUDT7, OCM2, OR3A3, OR7C2, PAPPA2, PARPBP, PAX1, PCDH1, PCDHA2, PCDHA9, PCDHGA1, PCDHGA3, PDZD7, PIK3C3, PITPNM3, PIWIL2, PLA2G2E, PLA2G5, PLCH2, PLEKHH3,
POU3F3, POU6F1, PPFIA3, PPP1R37, PRKDC, PRR34, PSG4, PSG9, PTCH2, PXDN, QPCTL, QTRT1, RAB40AL, RAI1, REEP2, REG1CP, RFTN1, RGS6, RHD, RIC8B, RNF40, ROM1, RPS28, RSPH6A, RTEL1,
RUFY3, RUNX2, RXFP3, S1PR2, SCN2B, SCN8A, SEC14L4, SEMA4G, SEMA6B, SGCD, SIRT2, SLC25A42, SLC26A1, SLC39A9, SLC49A3, SLC6A7, SLC7A4, SLCO5A1, SNAP25, SOCS3, SOX15, SRSF11, STMN3, STRN, SYNJ1,
SYT12, TAF6L, TAGLN, TAOK3, TBCD, TBX10, TCTA, TCTN3, TEX11, TGS1, TK2, TLE6, TMEM120B, TMEM59L, TNKS, TOP3A, TRAPPC6A, TRBC2, TRIM10, TRIM48, TRMT9B, TRPM3, TTC23, UPK3A, VANGL1,
VENTX, VSTM4, VSX1, VWA7, WRNIP1, YY2, ZBP1, ZBTB22, ZBTB7A, ZBTB7B, ZBTB7C, ZC3H14, ZFR2, ZFTRAF1, ZMYM6, ZNF205-AS1, ZNF227, ZNF318, ZNF335, ZNF471, ZNF613, ZNF688, ZNF771, ZNF79, ZZEF1

Down-regulated or lower (300):
ACKR5, ACR, ADPRH, AFF3, ANKMY1, ANKMY2, ANKZF1, ANXA11, APPBP2, APTX, AQP6, ARFIP1, ARHGAP15, ARK2N, ARMC7, ARPC2, ARR3, ASMT, ATP4A, ATP5F1A, ATP5F1B, ATP6V1D, AUNIP, BAK1, BCL9,
BICDL1, BMP3, BTC, BTN2A1, C12orf43, C1orf159, CACNA1S, CACNB1, CACNG1, CALM1, CAMK2G, CASKIN2, CCN1, CCNJL, CD22, CDK5R2, CDK5RAP1, CENPT, CEP131, CEP135, CEP250, CFAP46, CFTR, CHIC2, CHML,
CHRND, CIAO1, CLEC16A, CLTA, CNGB3, COX10, COX4I1, COX6C, CRHBP, CRHR2, CRIP1, CTDSPL, CUL5, CXCR1, CXCR5, CYCS, CYLC1, CYP2A7P1, DALRD3, DCTN6, DDX47, DGCR8, DLGAP2, DNAJC11, DNM1,
DPP3, DUS2, DUSP26, DYSF, EFCAB6, EIF2B5, EIF4A2, EIF4G2, EIF5A2, EMSY, EPPIN, ERCC3, FADS3, FAM193B, FBP2, FCN2, FKRP, GAPDH, GHITM, GK2, GLRX3, GMCL1, GMPR2, GNAS, GPN2,
GPR32, GPR45, GRIP2, GRM1, GUCY1B2, HARS1, HMGB1, HMGCL, HNF1A, IGKV1D-8, IL11, INPP5E, IST1, ITGB1, KCNE1, KIR2DL1, KLF12, KMT2A, LDB1, LGI2, LILRP2, LINC00474, LINC01587, LMO1, LOC100131298,
LOC100507424, LOC646934, LRAT, LRIT1, LRRTM4, MAD2L1, MADCAM1, MAL, MCRS1, MDH1, MED17, MELK, MKRN3, MKS1, MMADHC, MMP24, MON1B, MRE11, MTMR6, MUS81, MYO5A, NACA2, NCAPH, NCKIPSD, NCLN,
NDUFA9, NDUFS4, NFRKB, NGDN, NLRP1, NME6, NMT2, NOL6, NOS1AP, NPY2R, NRXN3, NUDT13, NUFIP1, ONECUT1, OR2B6, OTUD7B, P2RX2, P2RX3, PABPN1, PACS1, PAK2, PANK3, PART1, PAX5, PCDHGB6,
PCYT1B, PDE1C, PDHB, PDLIM4, PDSS2, PFKFB4, PHC3, PIAS2, PLCB2, PLK4, POLR1E, POM121L2, POPDC2, PPIE, PPP2CB, PRAF2, PRAMEF10, PRAMEF11, PRDX6, PREX2, PRPSAP2, PRR14L, PSMB1, PSMC3IP, PSMD5,
PURG, PYHIN1, RAB33A, RAB7A, RABEP2, RAD54L2, RBL1, RBM26, RBM4, RBM5, RBMS2, RECQL4, RFWD3, RFX3, RHOT1, RIF1, RNF31, RNFT1, RNPEP, RPGRIP1, RPL30, RPL9, RPLP0, RPS29, RSPH14,
RTCA, SDHB, SEC24D, SELL, SENP3, SERPINA3, SETD2, SFRP5, SGK2, SIPA1, SLC12A6, SLC26A6, SLC27A2, SLC30A3, SLC35F5, SLC4A5, SLC6A2, SLFN12, SMG7, SNCG, SNTB2, SNX4, SOAT2, SOCS1, SPATA31C2,
SRP14, SSUH2, STK38, STMN1, STRADA, STUB1, SUMO4, SYDE1, TAF4, TBX6, TCF12, TDRD1, TFDP3, THOC5, TMA7, TMEM127, TMEM151B, TNFRSF10C, TPI1, TRAFD1, TRBV10-2, TRIM14, TRIM3, TRIM5, TSPAN2,
TUBA3C, TUBA4B, TXNDC9, TXNRD2, UBA3, UBTD1, UBXN1, UCP3, UMPS, UQCRB, UQCRFS1, VDAC1, VPS11, VPS4A, VPS4B, WDR33, WSB1, XPO4, ZCCHC4, ZNF197, ZNF609, ZNF614, ZNF639, ZNF804A, ZNF821
